Organism: Homo sapiens
Source: Harmonizome dataset Carcinogenome Chemical Perturbation Carcinogenicity Signatures
Set type: small molecule perturbation
Association: gene-small molecule perturbation associations by differential expression of gene following small molecule perturbation
Measurement: gene expression by L1000 assay

Increased expression (1000):
MTHFD2, NLRP4, AARS1, PTGS2, ATF4, WFS1, GFPT1, SLC1A4, PYCR1, SLC35B1, CEBPG, DNAJB2, RELB, TRIB3, LOC128125814, ARHGEF2, DNAJB9, RAP1GAP, PCK2, SYNGAP1, FHL2, TICAM1, GARS1, GLRX, NCK2,
CTSL, NFIL3, HBA1, CCNA1, SLC3A2, ASNS, TES, IFRD1, NUCB2, IL1B, GFOD1, STX1A, ACTC1, VSIG2, SHMT2, GMPPA, CHAC1, PMAIP1, TP53BP2, EDEM1, TXNRD1, SARS1, MACF1, MARS1, KLHDC2,
SPAG7, XPOT, HERPUD1, CARS1, KLF7, G0S2, ALAS1, SLC7A11, NPC1, CAMTA2, HYOU1, GRB10, HDLBP, TMEM39A, DLGAP4, TAOK3, GTPBP2, ZYX, CALU, PSAT1, NDEL1, CSNK1E, CDK5RAP3, PYGB, PLAUR,
HMG20B, INPP4B, AMOTL2, TPM1, ARFGAP3, ACTMAP, TRIB1, CREB3L2, UPP1, ZBTB10, RBM6, MMP3, DUSP8, BCL7B, OARD1, KLHL21, P4HA2, PRSS8, PDGFA, PALLD, MYH9, KCMF1, HMOX1, NUPR1, NBAS,
LARP6, NFE2L1, GOLGA3, ANKRD11, DVL1, HSPA13, TBPL1, FICD, ACVR1, ATF3, TUFT1, RAP1GAP2, MICAL1, LAMB3, MICALL1, GCC1, TTC17, SOX4, EIF4EBP1, PCDH17, CREB5, TBC1D1, WARS1, WIPI1, ARMCX3,
SPEG, MMAB, RBCK1, COLGALT2, ZFAND3, INHBA, EIF2AK3, GORASP2, PHGDH, SSR3, YARS1, PXDC1, SLC75A1, GATAD1, HBEGF, FBXL12, LIN37, BSG, EIF1, NPIPB5, GSK3B, IL1A, DOCK6, IFI6, KCTD5,
GSTZ1, ABL2, TLE1, MAN2A1, CLIP1, LOC102724560, SMURF1, CUL7, PRKAB1, CSGALNACT2, FHIP2B, PARP6, CSRNP2, TNFRSF21, SETD5, TTLL1, FBN2, TIMM44, CDK7, UGDH, JOSD1, H1-0, TMEM40, METTL25B, RIPK2,
KLF4, CIRSR, WIF1, KRT6B, VPS11, NDRG1, ARAP2, ZNF862, CYB5R2, PPP1R15A, STK38L, TMED10, ITGA5, CDK19, MYL9, TLK2, SPTLC2, STX8, ATXN2, ZNF692, CHPF, PLEKHO1, FERMT2, COPB1, POLD4,
MNT, SEC24D, SPATA2L, FAM131A, RRAGC, P2RX4, CPT1B, PRKRA, TMEM184B, PTHLH, KRT34, RAB3GAP1, SERPINE1, CRYAB, PACS2, KRT16, LPP, CXCR4, FRYL, GID4, ALAS2, MFGE8, VIPAS39, SLC25A37, CBX4,
POLI, SMTN, EDN1, DCP1A, STIM1, GADD45A, PJA2, ITCH, MAFF, SIL1, VPS37B, MUS81, BET1L, ZCCHC8, TRIM13, VPS37C, ARCN1, FEM1C, RABGEF1, ATXN3, UBA6, MYH3, SLC4A1, CDC42EP1, PTPRE,
PRAF2, SPECC1L, EPHB3, VEGFA, MYL4, KLF11, STX5, EPRS1, CCDC186, ULK1, STT3A, SNX16, LYRM1, GAB2, PRKAB2, CRELD1, BMPR2, YIPF2, ZNF165, RCN1, AKTIP, SRPK3, ACBD3, TNFAIP6, TFAP2A,
STAMBP, RPN1, COL4A1, ADAM9, STC2, EIF2S2, MYO10, KDM7A, ADAMTS5, STBD1, LONP1, ST6GALNAC5, ADAM2, ANKZF1, SUCO, DAAM1, NIBAN1, KLF6, RLF, RBP4, FUT1, SLC20A2, MSH5, HBB, CDH15,
RAPGEF2, MANF, RHOQ, COG5, MAFG, RMC1, PLA2G6, COMP, TERF2IP, SPINT1, DNAJC10, HMGXB4, KDM6B, RRBP1, SDC2, ARL8B, OSER1, PTPN12, TEX14, DAPP1, MEF2A, ZFPL1, UBE2H, THBS3, CDYL,
WBP4, LOC124904395, PFDN2, SLC35A3, FOSL2, UAP1, FYN, DHPS, HSP90B1, LETMD1, ZNF212, PWWP3A, RHBDF1, PGAP6, AKAP17A, BMP2, USP3, AGPAT4, ITGA6, PPP2R5E, TARS1, SH3GLB1, FAM114A1, CD55, P4HA1,
KRT75, CDPF1, AP1G1, SNW1, TMEM51, FBXO7, CYRIA, RBMX2, AHSP, CXCL3, HEATR6, C6orf89, TNIP2, FSTL1, HEMK1, YTHDC1, GABARAPL1, TNFRSF12A, POLR3D, MEOX1, SFSWAP, BTG1, HBG1, GRAMD2B, DBNDD2,
LDAF1, PCGF1, CEPT1, LIMA1, CLDN4, SQSTM1, ENO3, SLC4A3, SERPINB2, COX7A1, DLX5, RAPSN, ACTA1, MYDGF, CASC3, SERPINB7, NPIPB4, LIMS2, BCL2L13, PLEKHM2, GAD1, ABHD4, GABRB1, PDCD1LG2, SPAG9,
CSP2, EFHD1, PNKP, CASP2, KATNA1, FLNC, AGFG1, ADGRG6, EIF4A2, USP9Y, LRRTM2, LMBR1L, SGCA, CDC34, ACKR3, GPC1, EPB42, RUSC2, ATP9A, TGFB2, VWF, CASK, LOC102724023, SLC6A14, SOX9,
KLF10, RUSF1, CCPG1, CA2, FABP3, TGFA, PMS2, DDRGK1, ETV6, PPP2R5B, MTFR1, SYT17, CUEDC1, OSBP, PALM2AKAP2, NFKBIB, ARHGAP32, LOC127933115, COL5A3, PIGV, DCSTAMP, RPS6KA2, GYPC, PROM1, TAFAZZIN,
FBLN2, CHST11, MPST, SLC67A1, EIF2D, OMG, OSBPL2, ZNF385D, MAP1B, KMT5A, FAM193A, ACADVL, VLDLR, CAPN6, TPM2, DCAF17, COPG1, ELF5, MAN2C1, CAND2, TRIP12, H2BC21, KIF3B, RTCA, GYPE,
LOC122539214, GYPB, MANBA, FLNB, BANP, ARMCX1, CLDN7, ARHGEF10, SPG11, HSPA5, KTN1, FAM110B, RELA, MSTN, NFAT5, TGIF1, SCRG1, SERTAD2, RGS10, NOP53, RHOC, ASAP2, TMEM87A, VEGFD, SLC1A5,
CDC42BPB, GRIA3, APLNR, PHKG1, ANKRA2, SLC5A1, NR1I3, ERBIN, VAT1, MYOD1, MICAL2, LYPLA1-TCEA1, SLC7A1, CCDC90B, MED13L, TNFRSF6B, ENTPD6, KCTD7, TTC3, ZNF365, ACTN4, CCNG2, BNIP1, CMTR1, MKRN1,
PHF21A, KCTD13, ANGPTL2, CDK5R1, ESRP1, ETHE1, IL36G, ATP2B1, CUX1, LRIG2, SEL1L3, GUK1, JAK2, TBL2, RND3, HCFC2, ENTREP1, PTK2B, RNF103, DUSP5, ENAH, SLC25A28, SNX6, MGLL, ADM,
FZD10, AKAP9, POT1, RUNX1, NPIPA6, CNPY3, SLC33A1, GABRA2, ZCWPW1, ARPP19, DXO, HAX1, RYBP, NR1D1, EVA1B, CCRL2, PPP1R9A, GNL2, KRT86, MYOM1, NSUN5, MYT1, GTF2IRD1, GOLGB1, IARS1,
SLC4A7, CENPT, SPSB3, ANKRD37, TPM4, DAPK3, RIOK3, NELFA, TSPAN7, AGO4, TRAF3IP2, XIAP, ZC3H15, DOCK3, DNAJC4, KLHL24, ARPP21, CDKL3, TNFRSF11B, RNF41, ROPN1B, ARMCX6, UBA52, CSN1S1, XYLT1,
LCMT1, PGM3, STX4, TRIO, CCT6B, PIGL, MTIF2, RAD23A, MEF2D, WLS, RNF187, EMX2, FOSL1, NR2C2, GUCY1A1, ARFGEF2, KLHL41, CHD1, GNA15, IL1RAPL1, CTBS, HBD, FXR1, COL15A1, ISG20,
SLC39A14, EIF3L, PLPP6, PDZRN3, WDR13, FOXJ3, FGF9, CLDN3, EIF1AY, CEP57, PLA2G4C, PRR14, UBXN6, ZNF426, ODR4, MAPK6, ARF1, SHC1, INPP1, TNS4, MAP4, TGFB1I1, RASAL2, TCIRG1, AMZ2,
KCTD14, UFL1, FILIP1L, THEMIS2, WAC, ZNF358, IL1RN, POMZP3, COG2, ART3, ERMAP, SLITRK3, GPATCH2L, IFNB1, FAM131B, PLP2, ERCC1, TESK1, CLK3, JUND, PMM1, COX7A2L, ITPRID2, SMURF2, QSOX1,
LIF, FAM50A, HIVEP1, ZKSCAN1, PDXDC1, ATP6V1F, CANT1, CCDC15, TMEM258, IL24, FST, HBP1, ABCG1, DNAL4, PRPF3, TFG, PLOD3, USP47, HEBP1, IRF1, EFEMP2, TRIP10, BAALC, OVOL1, TRPM4,
CKM, HDAC9, DYSF, EDNRA, SNAI1, MYO18A, TCP11L1, RETREG1, CEP290, CSGALNACT1, CAMTA1, GSAP, IRF7, CD44, KCNMB1, PPP1R11, CA1, RABGGTB, DIRAS2, FOXF1, ZDHHC4, JARID2, BSDC1, KRT23, IST1,
ERV3-1-ZNF117, COXFA4L2, GDI1, MXD1, SDF2L1, RNF10, KDM5D, CTC1, IL36RN, RASL10A, NSD1, ZNF783, SULF1, ATG13, STUM, APP, YIPF4, A2M, GABARAP, BUD31, STK17B, RAD17, IL33, IRF9, HPS4,
GTF3C3, ST3GAL1, ULBP2, SSR2, GON4L, MED8, CKMT2, CALCOCO1, CHMP4B, AFTPH, TMEM268, PKP1, PRRG1, LYZ, LMO4, PI4KA, NABP1, PDLIM5, SERPINB8, OFD1, VPS8, SMPX, TXNL4B, TMEM140, OLFM4,
CYB5R3, YJU2B, LOC114841035, SLC35F6, SLC6A9, RASL11B, HAUS3, TNIP1, OPTN, CHI3L2, ST13, MYOZ1, CBLIF, OSGIN2, ZNF136, FKBP9, SAV1, STRN4, FBXW7, UFM1, FBXO40, PRDM4, VAC14, STK32B, MARK4,
ERP29, CSPG4, KDM4D, SLC1A2, HSD17B6, AUP1, IDO1, RB1CC1, DBN1, HSD11B1, FGFR4, SERPINB10, FN1, PCDH8, MUC2, HIPK2, ADAMTS1, REG3A, TWF2, ST3GAL6, SEC23B, PPP3R1, AFF4, MUTYH, PLAU,
ANKS1A, DSG3, AREG, MAPKAPK2, ARFGAP1, CDK8, TNNC1, CYP27B1, OCRL, VPS4A, LRP5, CSPG5, TBC1D15, PRKAG2, CDK11A, NRBF2, CAMK2N1, SMIM5, APBA3, ITFG1, LGALSL, SGCG, LCAT, MAPK12, SPATA20,
BPGM, PLEKHF1, CRTAP, KLC3, USPL1, NARS1, FIP1L1, ZNF559-ZNF177, CRELD2, CCDC68, NECTIN2, ELMO2, MN1, NCOR1, MACROD1, R3HDM4, ZNF23, GCNT1, NR2E1, LRRFIP1, ATOSB, GREM1, BAMBI, DENND5A, FLCN,
KALRN, H2AC19, FNDC3B, PARVA, RHAG, AMH, KRT33A, SHC2, KCNG1, PTPN14, VGLL4, MYCL, RING1, LUZP1, DUSP10, DNAJB5, FAM246A, TSKU, TMEM265, YEATS2, CHRM3, PARVB, FEZ2, SEPTIN4, NUP58,
CLASRP, PDE9A, PPP2R2A, WFDC1, GSDMB, ALDH1L1, SLC24A3, SLC8B1, INHBE, FUT4, TUG1, ZNF548, PPARG, CLCN6, SGTA, SART1, DAPL1, SERP1, MYO1D, PAX6, MYL1, HSF2BP, DDX43, MBD5, HMGCL,
MYL11, UFSP2, MID1IP1, RTL8A, GAK, SLC39A7, SNAP29, MMP1, SEC62, TNPO3, PDZD8, DENND4B, TXNDC5, COPZ2, RHCE, HSPB3, HDAC5, ADGRG1, TPCN1, CSRP1, HSD17B3, ATG101, SDC4, MYO6, RAB6B,
HLX, RBM28, FLOT1, PILRB, BAG6, KDM3A, KDELR1, ATG9A, BDKRB2, DOCK5, SRC, ZHX3, ST8SIA5, FOXO3, SEC16A, SIAH2, PPFIA4, P4HB, TSG101, PDGFRB, FBXO46, IGFBP5, KRT17, CCDC59, FOLH1,
IL26, RRAS, IRF6, GPR153, ATG2B, KDM5A, DIXDC1, TPD52L1, SLC11A2, MXI1, PADI2, BSN, OLAH, NT5E, IFNA2, CMKLR2, FAM174B, ARFIP2, LLGL2, DCTN6, FYCO1, LRRC32, SLC2A10, HAGH, MFAP5

Decreased expression (836):
MSMO1 TMEM50A ELOVL6 KIF20A ADI1 PCNA MCM3 STMN1 MAT2A SLC2A6 HMGCS1 POLE2 SLC25A46 CRYZ PUF60 TUBB6 CYCS FEN1 PARP1 RUVBL1 THAP11 SRSF2 B4GAT1 FDFT1 GINS2
C1QBP NSDHL CCNB2 INSIG1 PLS1 NUSAP1 UQCR10 ERCC6L OXA1L DHCR24 TSEN2 HSD17B10 TXNDC9 SHMT1 MSH2 SH3D19 ISOC1 EBNA1BP2 BASP1 CDC25C LCMT2 S100A4 ASF1B UBR7 HOXA5
SESN1 MCM6 SPPL2A WDR77 NASP FASTKD3 RPA3 KIF11 CDK1 IDI1 SOAT2 TFDP1 HAT1 KIF14 SPC25 PAFAH1B3 BIRC5 PGRMC1 SMARCD2 BRCA1 SQLE CBR1 ZNF207 CDCA3 PAQR4
HMGCR G3BP1 CCNA2 POLR3K ALDOC SNRNP25 DNAJC15 DLGAP5 DHX29 TMX1 DOLK CCNF TMEM14A OIP5 HARS1 CDC7 TRIP13 PARPBP DHFR GINS3 EIF4A3 PSMG1 PIH1D1 GRWD1 GEMIN6
PCLAF SRSF3 BRCC3 HNRNPAB JPT2 DNA2 ZBTB24 COX16 CHRNA5 DNMT1 AURKB NIPSNAP1 GTF2A2 DNAAF2 MAT2B AGL MCMBP MCM7 DARS2 HEXIM1 SPDL1 SKP1 SLC61A1 PSMA4 CENPI
ANP32A KIF23 TMEM177 RIOX1 PNPLA3 HELLS EXO1 SHQ1 CLPX NEK2 GMNN POLR2L MDH1 HNRNPM NDUFA8 PSME2 DNTTIP2 MCM5 CHMP6 CENPM DNAJA1 MCM4 DCK RRM2 PCMT1
PSME1 PIMREG DHX57 INTS5 DTL HSD17B7 HACD3 HNRNPA2B1 NEIL3 RFX5 MVD ATP5MC1 SUPT16H CAMKMT THEM6 PSME3 CCT5 CHAF1B TSPAN3 RBBP7 PBK NLRP2B SRSF7 HSPA1A CCNB1
SCD NDUFS6 SKIC8 ZSCAN5A WDR73 CDCA4 IFT25 CENPN TTC27 MAD2L1 RFC3 TMCO1 SCGB1D1 SNX1 BPIFA1 TSPYL4 MCM10 NT5DC2 PSMA2 MLLT11 POLR1A TFAM SLC25A12 DDIT4 RMI1
JADE2 ASPM TSPAN6 ATF5 OAZ2 FOXM1 ABCD3 FN3KRP CASP8AP2 DHX9 BRD3OS CISD1 TIPIN NUP160 SDHC TEFM ABT1 ACLY RNASE7 CKAP2 PRMT5 ZC3H4 HMMR TMPO UBA3
EAPP FASTKD5 LOC124905557 GPD1L BLCAP DDX19A FANCI UNC119B PPY CENPX MYCBP PDHB FBXO9 LGALS14 TIMM23 NDUFS3 SUV39H1 SRSF1 C2CD5 LYPLA2 CENPA RFC5 PTTG1 HPS6 ITGAE
MTCH2 KANSL1 RFC2 MBIP NEDD8 RUSC1 GEMIN4 EMP2 MVK NAP1L4 FIRRM CDK4 SMC1A CHAF1A LMNB1 BEX3 PYCR3 SPAG5 TYW2 TRIM32 CDKN3 HJURP DCPH1 PMPCA UBE2C
HDAC2 NCAPD3 KIF18A LAGE3 STARD7 HSBP1 CYB5B WASHC5 JRK TIPARP TSPYL1 UNG GINS1 HEATR3 PRKAR2B PSMC2 PYDC1 POLA2 ATP5MF IPO9 HMGB3 LRIG1 TUBA1B ZWINT MFSD1
MRPL39 C1RL CETN2 FAM216A FOXO4 PAGR1 MRM2 ADH5 WDCP ABHD14A MSRB1 CDC45 DDX46 RRAGA DBI ZNF83 POLR2K RPUSD2 CPNE3 MAP4K1 MRPS7 RHOBTB2 POLE3 MRPS14 ZNF200
IFT81 DHCR7 MRS2 FLOT2 EML4 HNRNPF UMPS RPP30 GMPR2 BTBD1 GRAMD1B ACYP1 RRS1 FKBP5 TUBB4B NDUFB1 PSMB3 COQ3 TATDN2 SNRPB CDC23 FUCA1 GEMIN2 KIF4A AP5M1
CDC20 PSIP1 RRM1 PDCD6 EXOSC2 TK1 TTC1 SEMA4D ALDH3A1 NUP85 NR2F6 F8A2 CCND3 ECHDC1 SIGMAR1 SLC25A10 TKT SPIB HMCES MKI67 SLC25A44 ZNF180 FKBP3 SS18L2 POLD1
DEPDC1 ARRB1 PEX3 FBXO5 GP1BA RAD51AP1 DCTPP1 CHCHD7 PLK1 TOGARAM1 VCP SHCBP1 DPYD RABIF HMGB2 COA3 SOCS5 ANP32E RAB27A ATP5MC3 USP5 PARG PFAS ZNF544 PRKAR1B
DDB1 SNRPA1 SERF1A TACC3 CENPS-CORT ZNF274 ZNF189 PALB2 MCUB ZNF512B MOCS3 BTG2 MRPL12 EPB41L2 ORC6 CTSC CYP51A1 SCARA3 PSMB5 HOXA4 ATP5F1A IARS2 MPZL1 TSFM ST20-MTHFS
TM9SF1 COX11 WDHD1 CENPU KPNA2 EXOSC9 SMC4 FANCC YWHAQ ASF1A MPC2 NME1 MX2 ATAD5 UTP3 HNRNPD APEX1 OAS3 RUVBL2 LMBR1 NUBP2 NDUFB6 CDC25A SEPHS1 CHURC1-FNTB
BORA NOP16 TUSC2 ZNF174 KIF18B CPPED1 TPGS1 SCARB1 SEPTIN8 TPX2 SAMHD1 TCTN1 ADGRE1 POLA1 KRCC1 RGS2 HSPE1 PNRC2 PRPF4 TRMT61B ALDH9A1 CD5 MOGAT2 MRPL46 TRA2B
SPTSSA SYNCRIP HDAC3 HLA-DRB4 METTL16 CYREN LGALS3BP SMIM8 RGS19 ZMYM1 ITPA CBX3 ECD RBM23 SYNE2 MTHFD1 POP5 CRYBG1 VBP1 CDC123 WFDC2 VRK1 TAF9B MRPL16 SF3B3
NOL11 CAAP1 EXOSC4 TEDC2 TGFBR2 MSH6 SMYD3 TSC22D3 METTL17 BNC2 INTS9 CWF19L1 PSMA3 ZDHHC13 IPO4 SNX10 AIFM1 GFRA3 BMPR1A CKS2 MED4 TARDBP AP2M1 SNRPG PXMP4
QTRT2 CSTPP1 CYB561D2 COX7B EPM2AIP1 FADD PBX3 TIMM8B PEG10 CORO7-PAM16 APOBEC3C UCHL5 DPYSL3 MEMO1 PADI1 FRAT2 NDUFAF1 EXTL2 SDF2 DHRS1 PRPF31 CCNE2 ATP5PF MRPL3 EID1
SREBF2 NDFIP1 XPA CSTF3 HNRNPK GTPBP8 HDHD3 FUS CA9 BACE1 MAGEA1 SORD DFFB MAB21L4 NOLC1 TCTN3 CBFB EPHB2 ASB6 GDAP1 TBK1 PYGL DZIP1 ASB9 SH3BP1
ATRIP IL1R2 CEP55 ANAPC1 CHORDC1 CSTF2T CDK2 HNRNPU GYS1 PSRC1 NCAPH YTHDF2 PSMD5 MTRR COMMD9 PRP4K WDR76 FBXL2 GTF3C4 DNAJC9 FASN G3BP2 ATP6V1A MED7 ACP6
MCM9 PRCP HMGN2 NPAT ADPGK COMMD8 HMOX2 PHTF1 ITK STEAP3 XRCC5 PRORP G6PC3 COQ2 RBM14-RBM4 ZNF134 RTL10 TNFAIP2 CDCA8 TUBA1A CD40LG DSCC1 CD70 NAP1L2 POU5F1
ANKRD10 PRKX TSEN34 UBB RPP40 UNC119 DUSP11 SAE1 BLM THUMPD2 EMC8 HSD17B12 TIMM8A NAXD HOXA1 FAM111A NPL BST2 GDF2 MCCC1 DEK PPA2 CARS2 CALM2 SDHB
RAB11A TRIM6-TRIM34 HMG20A CRIPT AIRE NPLOC4 CEBPA CBR3 POLDIP2 RTF1 SLIRP USP14 URB2 PSMC3 MRPS34 TOMM34 HSPA14 HNRNPR AACS PPP2CA PPP6R1 SCAP SYBU ASTE1 STX10
KBTBD4 YARS2 NAAA HHAT PDCL SEPTIN6 SOD1 FOXC1 SF3A3 SAXO6 RFWD3 CCR7 SALL2 SELENOT FTO PLA2G2D PIERCE1 BBS1 MICA CSTF1 SKA1 KIF15 CIAPIN1 KDM3B TRAK2
CFI CCT2 HMGB1 SNRPN GPAA1 NELFCD ITGB3BP DENND1C NAT10 RBM12 MRPL35 SDHAF3 RPAP2 TRMT5 PROS1 CD320 NYNRIN MRPL34 DPYSL2 CACYBP CPVL MYBL2 MNAT1 LIMD2 PGAM4
SNRPD3 TUBGCP4 PSMB8 TMEM109 CDC50A GTF3C2 UBQLN2 NAE1 SFTPD ACACA PITPNA MRFAP1L1 MRPS11 NAALAD2 POLG2 GTF2E1 TMEM11 DSN1 SNRPE PIGN FCER1A COMMD4 ALLC SNRNP40 POLR2D
TUBA1C PGC NCOA4 BBS7 ATP1B3 DDX1 TASOR CD4 GALK1 ARF3 RESF1 COMMD10 ZWILCH UXT UQCRQ UCHL1 RIC8B FAM32A BTNL3 GLMN PAICS IL27RA KREMEN2 ICE2 ZNF324B
ETFB CT55 TIMCC SNRPD2 PPP2R5D QRSL1 AURKA PGK1 BICC1 FARS2 GET3 ITGB1BP1 VDAC3 GCH1 ANXA8L1 MICB ZSCAN16 AGTR1 CLN5 AMDHD2 NOC3L MVP HLA-DRB3 NDUFAF7 WRAP53
IFI30 PPP2R1A IGFLR1 PSMD12 PRKAR2A LSM5 ACTL6A CARHSP1 KIF20B TMA7 BID NCAPD2 RUNX3 HNRNPA0 WDR3 HDAC1 PRPF19 LOC100533997 CYP4B1 SPCS1 ELOA BRIX1 SUCLA2 PTPN9 FAH
CLEC16A DDX52 OAT HMGN3 ANXA4 CAPZA1 CFAP298 GNL3 ETF1 SP8 SLC9B2

Set: CRCGN017_MCF10A.TP53.M_24H:A17
galangin 33.33 um perturbation at 24 h in MCF10A.TP53.M (Carcinogenome)
